Organism: Homo sapiens
Source: CM4AI KOLF21J CRISPRi Gene Perturbation Atlas, Harmonizome

Up-regulated genes (216):
ACR, ACSM4, ACVRL1, ADRB3, AKAP6, ALOX15B, ANKRD34A, ANKRD63, ANXA6, AOC1, AP5M1, APOC4, APOL6, AQP7, ARHGAP20, ARHGAP25, ASB4, ASPA, BAIAP3, BHMT, BIRC3, C19orf81, C8orf89, CACNA1G, CALHM5,
CALR3, CAPN5, CCDC178, CCDC38, CCR3, CD80, CDHR4, CERCAM, CFAP100, CFAP299, CFAP97D2, CHRM1, CHST12, CIMIP7, CKAP5, CLCA4, CLEC12A, COL15A1, CRABP1, CSTA, CTXND1, CXCR4, CYP2C19, CYS1, DAPL1,
DEPP1, DGKK, DHX37, DMRT2, DNAAF1, DYNLRB2, EDF1, EDN3, EFCAB3, ELOB, ENDOU, ENPP6, EOMES, ESYT2, EVPLL, F2, FAM229A, FAM81A, FGR, FKBP3, FOXC1, FPR1, FRMPD1, GABRR1, GANC,
GCM2, GFAP, GJC2, GMNC, GNAT3, GNG8, GOLGA6B, GOLGA7B, GPR150, GPRASP2, GRAPL, GSPT2, H3C3, HAMP, HHEX, HPGDS, IL18R1, IL2RB, KHDC3L, KIT, KRTAP5-9, LHX5, LOC124903317, LOC124905976, LRRC72,
LRRN4CL, LURAP1L, LY9, MAP3K7CL, MAPK14, MEIKIN, MFAP5, MFNG, MISO1, MISP3, MORN5, MPC1, MPP4, MPV17, MSC, MT1F, MTBP, MTTP, MYOT, NAPA, NDUFV2, NKX1-2, NLRP10, NME5, NPAS4,
NPIPA3, NUTM2A, NWD1, NXPE1, NYAP2, OFD1, OGFOD3, OR13A1, OR2A25, OR52K1, OTOR, OTOS, OVOL1, PARP10, PBOV1, PBX1, PCK1, PDE6C, PDK4, PHF24, PLA2G2C, PLGLB1, PNLIPRP1, PNMA6F, POGZ,
POPDC2, PP2D1, PPP1R1B, PPP1R8, PRELID1, PRL, PROS1, PRR18, PRSS41, PSMB5, PTGDR2, PTTG1, RAB6C, RAET1E, RASGEF1C, RAX, RBX1, RDH8, RLIG1, RNF17, RRAD, RSPH10B2, RSPH4A, SERPINA11, SERPINB3,
SH2D4B, SHCBP1L, SLC15A5, SLC26A9, SLC39A12, SLC4A1AP, SMIM47, SOX18, SPEF2, SPRED2, STOML1, STPG3, TAS1R1, TCAF2, TCF21, THPO, TIMD4, TMEM115, TMEM132E, TMEM200C, TMPRSS11E, TNFSF10, TRIM77, TTC9, TUBB8,
UBE2C, UPP2, URGCP, VTN, VWA5B2, WDR46, YIPF7, ZBTB7B, ZFP69B, ZNF385A, ZNF534, ZNF547, ZNF575, ZNF688, ZNF69, ZNF726

Silenced gene: B4GALT2
